# arginine GSE62673 mcf7:166

Organism: Homo sapiens
Source: Enrichr library MCF7 Perturbations from GEO
Set type: genes differentially expressed in MCF7 cells after a perturbation
Resource: http://www.ncbi.nlm.nih.gov/geo/

Up-regulated or higher (315):
AARS1, ABCA12, ACTG2, ADM, ADPRM, AGA, AHR, AIRIM, AMOTL2, ANKRD11, ANXA3, AOPEP, APOM, ARHGAP5, ASNS, ASS1, ATF3, ATF4, ATP2B1, ATP2C2, ATXN1, BCL6, BCOR, BDKRB2, BIRC3,
BTG1, CAP2, CARS1, CAST, CBS, CBX4, CCDC170, CCL20, CCNB1IP1, CCNG2, CCNH, CCT6B, CD55, CDC25B, CDC42EP1, CDK7, CDKN1A, CDV3, CEBPB, CEBPG, CFB, CHAC1, CLGN, CLIC4, CLIP1,
CLK1, CLK4, COLGALT2, CPEB3, CXCL1, CXCL10, CXCL8, CYP1A1, DCLK1, DDIT3, DDIT4, DDX21, DDX60, DEFB4A, DHRS2, DHRS3, DKC1, DLEU2, DLX2, DNAJC10, DYNC1LI1, EFNA1, EIF1, EIF4EBP1, ELF3,
ENC1, EPAS1, EPRS1, ESRP1, ETS2, F7, FGF13, FILIP1L, FLRT3, FNBP4, FNDC3B, FTH1, GABPB1, GADD45A, GARS1, GDF15, GFOD1, GLRA3, GOLM1, GOT1, GRB10, GTPBP2, H1-0, H2AC6, HERC6,
HERPUD1, HMOX1, HPGD, HRK, IARS1, ICAM1, IER5, IFI27, IFI35, IFI6, IFIH1, IFIT1, IFIT3, IFIT5, IFNGR1, INHBE, INPP1, IRF1, IRF7, IRF9, ISG15, JUN, JUNB, KCTD15, KLF10,
KLF4, KLF5, KMO, KYNU, LAMP3, LCN2, LIAS, LMO4, LOC100509764, LRRC8D, MAFF, MAP1B, MAP1LC3B, MARCKS, MARS1, MATN3, MEX3C, MGLL, MID1IP1, MTHFD2, MX1, MYBL1, MYCL, N4BP3, NAMPT,
NAV2, NEDD9, NFE2L1, NFIL3, NFKBIA, NFYB, NIBAN1, NOAZFP, NR3C1, NUPR1, OAS1, OAS2, OAS3, OASL, OGFOD1, OPTN, OSMR, OVOL2, PARP12, PARP6, PBLD, PCDH8, PCF11, PCK2, PCP4,
PER2, PHGDH, PHLDA1, PI3, PLAC1, PLK1, PLSCR1, PMAIP1, PPCDC, PPM1E, PPP1R15A, PPP2R2A, PPP4R3B, PRMT3, PRNP, PRPH, PRR3, PSMB10, PSMB8, PSMB9, PSPH, PTER, PYCR1, PYGB, PYROXD1,
RAB11FIP1, RABEPK, RASGRP1, RASSF1, RBCK1, RBM39, RBM41, RCN1, RDH16, RELB, RIGI, RIOX2, RND3, RNF41, RNF44, RPS6KA2, RRN3, RSL24D1, S100A7, S100A8, S100A9, S100P, SAMD9, SARS1, SAT1,
SCMH1, SDC4, SEL1L3, SERPINE2, SERTAD2, SGPP1, SH2D4A, SH3BGR, SHMT2, SIAH1, SINHCAF, SLC1A4, SLC1A5, SLC25A36, SLC35F5, SLC3A2, SLC7A1, SLC7A11, SLC7A5, SLPI, SMAGP, SMG9, SNAPC1, SNHG32, SNX24,
SOX4, SOX9, SP110, SRPRB, STAG3L4, STAT1, STC2, STEAP1, STRN4, SULF1, SYNE3, TAF1A, TAP1, TARS1, TCEA1, TCHH, TENT5A, TES, TET3, TGFBI, TGIF1, THAP9-AS1, THNSL1, TIMM9, TIMP3,
TIPARP, TMEM267, TMEM268, TNF, TNFAIP3, TOX3, TRIB1, TRIB3, TRIM16, TRIM36, TRMT13, TSC22D3, TXNIP, TXNL4B, UBE2L6, UFM1, UPF3B, USP18, VEGFA, VEZF1, VLDLR, VPS37C, WARS1, WDR33, WDR43,
XPOT, XRCC3, YARS1, ZC3H12A, ZC3H7A, ZCCHC8, ZFAND1, ZNF14, ZNF140, ZNF195, ZNF281, ZNF571, ZNF750, ZNHIT6, ZYX

Down-regulated or lower (285):
ABHD17A, ACAT2, ACKR3, ACLY, ADD3, ALDOC, ANXA6, APEX2, APH1B, ARL5A, ARMCX1, ARMCX2, ASCL1, ASF1B, ATP2B4, ATP6V0D1, B3GNT1, BAD, BDH1, BLM, BNIP3, BPGM, BRINP3, C1orf115, CAMK1,
CAMTA1, CARHSP1, CCDC106, CCHCR1, CDC45, CDC6, CDK5, CDKN2C, CENPI, CES2, CHAF1A, CKB, CLIC3, CLPB, COCH, COMMD9, CORO1A, CRYZ, CSRP2, CSTA, CTPS1, CTSV, CYBC1, CYP51A1, DBI,
DBNDD1, DCLRE1B, DCTPP1, DEF8, DGAT1, DHCR24, DHCR7, DNM1L, DNMT3B, DOLK, DSN1, DTL, DYNLL1, ECI2, EIF5, ENDOG, ENO2, ENTREP3, ERCC6L, FA2H, FADS1, FAM114A1, FAM117A, FANCG, FANCI,
FBXO3, FBXO9, FDFT1, FDPS, FEN1, FGD1, FHOD1, FKBP1B, FN3KRP, FOS, FZD2, GALK1, GGCX, GINS2, GINS4, GJA1, GLA, GLT8D1, GMNN, GNG4, GPATCH2, GPER1, GRHPR, GSTO1, GTF3C1,
HARS1, HHEX, HMGCS1, HNRNPA2B1, HSD17B6, HSPA14, HSPA2, HTRA1, IER3, ING2, INSIG1, INTS8, ISYNA1, KBTBD4, KCNJ8, KCNS3, KDELR3, KIF16B, KIZ, KPTN, LGMN, LHX2, LIG1, LIN7A, LOC730101,
LPCAT1, LRFN3, LRP8, MAGED1, MAGEH1, MAP3K11, MAP3K6, MAP4K2, MARCHF2, MAST3, MBD5, MBOAT7, MCM10, MCM2, MCM5, MCM6, MFAP2, MGAT4B, MICA, MICALL2, MICB, MLLT11, MNS1, MRPL39, MRPS15,
MRPS28, MSMB, MSMO1, MSRB1, MTMR11, MTX1, MUM1, MVD, MXRA7, MYCBP, MYH10, NAGPA, NARF, NAT1, NCAPH, NCS1, NDC1, NDRG1, NDRG4, NECTIN3, NES, NIPSNAP1, NRGN, NSDHL, NT5DC2,
NXN, OAT, OGFRL1, OLFML2A, ORC1, PAGR1, PALM, PCOLCE, PCYOX1, PDCL3P4, PDZRN3, PEPD, PGAM1, PHKG2, PHTF1, PJA1, PLOD1, PODXL, POLA1, POLA2, POLD1, POLE2, POLR2F, POMT1, POP5,
PPL, PRIM1, PRPS2, PRR5-ARHGAP8, PSMA1, PSMC1, PSMD3, PTOV1, PTPMT1, PTPRG, PXMP4, QARS, QPRT, RAB13, RAC3, RAD51B, RAD54L, RAMP1, RBM14, RECQL4, RET, RFC4, RFC5, RIBC2, RIC8B,
RIDA, RIOX1, RPA1, RPL36AL, RSRC1, SALL2, SAMM50, SCD, SCNM1, SERPINA5, SFXN3, SKP2, SLC25A1, SLC25A10, SLC26A2, SLC26A6, SLC38A6, SLC61A1, SLC68A1, SLC9A6, SNN, SNRNP25, SNRPA, SNRPA1, SNX7,
SPAG4, SPAG5, SPATA2L, SREBF1, SRSF4, STX8, STXBP1, SUOX, TAOK2, TARP, TBCCD1, TCIRG1, TEDC2, TH, TIPIN, TK1, TM7SF2, TMEM121, TMEM223, TMSB15A, TNNT1, TPST1, TPST2, TRAPPC12, TRIM52,
TSR2, TTC1, TUBB3, TUBB4B, TUBB6, UGT2B17, WASHC2C, WDR76, ZFYVE21, ZGPAT

Study: GSE62673
